Set: CPC006 SW620 6H-BRD-K89692698-160.0
Species: Homo sapiens
Database: Enrichr library LINCS L1000 Chem Pert
Set type: genes differentially expressed after treatment with a drug or compound
Resource: https://clue.io/

Up-regulated or higher (57):
- ABCB6 (ATP binding cassette subfamily B member 6 (LAN blood group))
- ABHD6 (abhydrolase domain containing 6, acylglycerol lipase)
- ADH5 (alcohol dehydrogenase 5 (class III), chi polypeptide)
- AGER (advanced glycosylation end-product specific receptor)
- ALPG (alkaline phosphatase, germ cell)
- ARFGEF1 (ARF guanine nucleotide exchange factor 1)
- ARL6IP1 (ARL6 interacting reticulophagy regulator 1)
- ASPN (asporin)
- ATAD2 (ATPase family AAA domain containing 2)
- ATP2B3 (ATPase plasma membrane Ca2+ transporting 3)
- ATP6V0A1 (ATPase H+ transporting V0 subunit a1)
- BAX (BCL2 associated X, apoptosis regulator)
- BCLAF1 (BCL2 associated transcription factor 1)
- BTN3A3 (butyrophilin subfamily 3 member A3)
- C6orf62 (chromosome 6 open reading frame 62)
- CA4 (carbonic anhydrase 4)
- CALHM2 (calcium homeostasis modulator family member 2)
- CALM1 (calmodulin 1)
- CAST (calpastatin)
- CD209 (CD209 molecule)
- CDH3 (cadherin 3)
- CRY2 (cryptochrome circadian regulator 2)
- CTNNAL1 (catenin alpha like 1)
- CYP2E1 (cytochrome P450 family 2 subfamily E member 1)
- DCTN5 (dynactin subunit 5)
- DNTTIP2 (deoxynucleotidyltransferase terminal interacting protein 2)
- DOCK6 (dedicator of cytokinesis 6)
- DUT (deoxyuridine triphosphatase)
- EBP (EBP cholestenol delta-isomerase)
- ENTREP3 (endosomal transmembrane epsin interactor 3)
- FBXO9 (F-box protein 9)
- GNAZ (G protein subunit alpha z)
- GRIK1 (glutamate ionotropic receptor kainate type subunit 1)
- GYS1 (glycogen synthase 1)
- H2BC8 (H2B clustered histone 8)
- HDAC6 (histone deacetylase 6)
- HIGD1B (HIG1 hypoxia inducible domain family member 1B)
- IPO9 (importin 9)
- ITGA4 (integrin subunit alpha 4)
- MOG (myelin oligodendrocyte glycoprotein)
- MRPS16 (mitochondrial ribosomal protein S16)
- NPR1 (natriuretic peptide receptor 1)
- NPRL3 (NPR3 like, GATOR1 complex subunit)
- NR3C1 (nuclear receptor subfamily 3 group C member 1)
- P2RY13 (purinergic receptor P2Y13)
- PARD3 (par-3 family cell polarity regulator)
- PLPBP (pyridoxal phosphate binding protein)
- PTMA (prothymosin alpha)
- RECK (reversion inducing cysteine rich protein with kazal motifs)
- RGS9 (regulator of G protein signaling 9)
- TALDO1 (transaldolase 1)
- TANC2 (tetratricopeptide repeat, ankyrin repeat and coiled-coil containing 2)
- TBC1D1 (TBC1 domain family member 1)
- TSKU (tsukushi, small leucine rich proteoglycan)
- UTP14A (UTP14A small subunit processome component)
- XK (X-linked Kx blood group antigen, Kell and VPS13A binding protein)
- ZNF83 (zinc finger protein 83)

Down-regulated or lower (32):
ABCE1, ABCF3, ACO2, ACSF2, ADAMTS7, ADRA1A, AKT3, ALDH6A1, API5, APOBEC3A, ASXL2, ATP5MJ, ATP6V1E1, CACNA1I, CLDN7, CNOT4, CRB1, CYFIP2, EBAG9, ETV5, FHL2, FKBP4, GATA3, GINS1, IL16,
KIF14, KYAT3, NALF2, NUBP2, OLFML2B, PDIA6, SMG7-AS1
